Organism: Homo sapiens
Source: Enrichr library L1000 Kinase and GPCR Perturbations
Set type: genes differentially expressed after knockdown, knockout, mutation or overexpression of the named gene
Resource: https://clue.io/

Up-regulated or higher (300):
ABCD4, ACSL6, ADAM22, ADAM5, ADCY2, ADGB, AGBL2, AHI1, ALDH5A1, ALOXE3, ALX3, AMOT, ANKS1B, ANO2, ANXA2P3, AP4E1, APOL2, ARMC9, ASIC1, ASIC2, ATF7, ATP2B3, ATXN2L, ATXN3, AVPR1B,
B3GALT1, B4GALT7, BTN1A1, BTN2A3P, C1QL1, CACNA1G, CAMK2A, CARF, CBX8, CCDC33, CCDC57, CCT6B, CDC5L, CDH8, CDK7, CDKL2, CDKL3, CDKL5, CDX2, CEP41, CFAP410, CFAP44, CFAP70, CFAP74, CFTR,
CLOCK, COL19A1, COX10, CRYBA4, CTLA4, CYLC1, CYP19A1, CYP2B6, CYSLTR2, DAB1, DKFZP434C153, DLEC1, DLG4, DNAAF1, DNAH2, DNAH3, DNAH6, DNAI2, DOC2A, DRC3, DRICH1, DUSP13B, DYNC1LI2, DZIP3, ELK1,
ENTREP2, EPB41L1, EPHA5, ERBB3, ERC2-IT1, EXOC7, EXOSC1, EYA3, FABP2, FAIM2, FAM13C, FAM149B1, FAM86C1P, FER1L4, FEZ2, FFAR3, FLJ11292, FLJ20712, FSTL4, FUT9, GABARAPL3, GABRA6, GAD2, GIT2, GJA9,
GLP1R, GML, GNAO1, GNG13, GPATCH4, GPR135, GPR85, GRID2, GRIN2B, GRM7, GRN, GUCY1A2, H3C12, H3C6, HCRT, HECW1, HPCAL4, HTR1A, HTR1E, IDI2-AS1, IFNA16, IFNA4, IFNA6, IFNA7, IFT38,
IFT81, IGHG1, IL17A, IL23A, INTS3, KCNC3, KCND1, KCNK15, KCTD2, KDM5A, KIAA1654, KIF2A, KIR3DX1, KSR1, LAGE3, LAMA1, LENEP, LGI1, LINC00474, LINC00652, LOC100131532, LOC100507164, LOC145678, LOC157562, LOC157627,
LOC257152, LOC51145, LOC730227, LRP2BP, LRRC23, LRRC37BP1, LRRC75B, MAGEL2, MAGOH2P, MAP1A, MAP4, MCF2, MCM3AP, MGAT4C, MINAR1, MIR600HG, MKNK1, MKRN3, MRPS18C, MSH3, MTF1, MTHFD2, MTMR8, MUSK, MYEF2,
MYH14, MYOD1, NAG18, NIPSNAP1, NLGN3, NOL10, NOS1, NOX3, NPHP1, NR1I2, NR2C1, NR6A1, NSUN7, NXPH3, OPRM1, OR10H3, OR1A1, OR2C1, OR7C1, OR7C2, OSGIN2, PACSIN3, PART1, PCK2, PDE6H,
PEAK1, PFDN1, PHEX, PHF14, PIK3C3, PKD2L2, PLCG1, PMFBP1, POFUT1, PPP1R3A, PRDM10, PREX2, PRKAR1B, PRSS23, PRY, PTENP1, PTPRJ, PYGO1, RARS2, RASGRF1, RBKS, REEP2, RHBDF2, RLBP1, RNF122,
RNPS1, RPGRIP1L, RPL19, RUSC2, SAMD4B, SCAMP1, SCARB1, SCCPDH, SCN10A, SCN1A, SCN2B, SEMA4G, SGCD, SIKE1, SIRT5, SLC19A4P, SLC1A4, SLC22A14, SLC25A30, SLC26A2, SLC2A11, SLC30A4, SLCO1C1, SMIM2, SNAI1,
SNW1, SOX4, SPACA1, SPAM1, SPEF1, SPP1, SRR, ST20, STRN, SYT13, TAAR2, TAAR3P, TACR1, TAS2R4, TCEAL4, TCTN1, TEX15, TEX41, TIAM2, TMEM94, TNR, TRAPPC6A, TRIB1, TSNAXIP1, TSPY1,
TTTY2, USH2A, VAC14, VENTXP1, VPS39, VPS41, WASHC5, WNT6, WNT8B, ZFP2, ZFR2, ZNF214, ZNF221, ZNF235, ZNF236, ZNF287, ZNF391, ZNF442, ZNF460, ZNF471, ZNF747, ZNF770, ZNF8, ZNF814, ZSWIM1

Down-regulated or lower (300):
ABCC9, ABCF2, ABHD5, ABHD6, ACAA1, ADAP2, ADGRF1, ADGRG3, ADPRH, ADRB1, AKAP8L, ANAPC13, ANTXR1, ASF1B, ASMTL-AS1, ATG3, ATP6V0A2, ATP6V0B, AURKA, AVPR2, B3GAT3, BCAP29, BIRC5, BTC, BUB1,
C14ORF56, C22orf31, C2CD2, C2CD2L, C5, CAPN7, CCKAR, CCND3, CCNH, CDC20, CDC25C, CDCA3, CDCA8, CDK1, CDK5RAP1, CDKN2A-AS1, CEACAM4, CENPA, CENPO, CEP55, CHAF1A, CHAT, CHRM4, CLCC1, CLMN,
CMA1, CNGB1, COL4A3, COQ8B, CPLANE2, CR1, CSNK1A1, CT55, CTAGE11P, CTNNAL1, CYB561D2, CYP20A1, DCAF15, DENND2D, DEPDC1, DHRS12, DLC1, DOK3, E2F1, EBP, ECD, EDRF1, EEF1A1, EEF1G, EFNA2,
EIF2B5, ELL, ELOVL6, EML3, ENOPH1, EPHA1, ERCC6L, ESPL1, EVI5, EXD3, EXOG, EXOSC7, EZH2, F2RL2, FANCA, FGF16, FHIP2B, FHL5, FOXD2, FOXL1, FZR1, GABRG3, GAGE1, GALR1, GATA2,
GMEB1, GNGT1, GOLT1B, GPC1, GRK6, GTF2A2, GTF3C5, GTSE1, H2BC11, HACD3, HAUS7, HCFC1, HERC3, HES2, HJURP, HLA-DOA, HMG20B, ICMT, ID2B, INSRR, IRX4, JADE2, KCNB2, KCNQ4, KDM4B,
KIF18B, KIF20A, KIF20B, KIF22, KIF2C, KRT33A, KRT35, KRTAP1-3, LBR, LCAT, LILRA5, LOC100130354, LOC100287483, LOC220077, LOC79999, LPAL2, LPGAT1, LSM3, MAGEC3, MAP4K2, MAPK13, MASP2, MAU2, MBL1P, MBNL2,
MCM10, METTL4, MIA2, MIF, MKI67, MLL4, MMP27, MON2, MPC2, MRPS2, MSH6, MSI1, NCAPG, NCAPG2, NCAPH, NCAPH2, NDC1, NEK2, NEUROD4, NEUROG3, NF2, NFKB2, NOC4L, NOVA2, NPC1,
NPHS1, NR2F6, NRF1, NSDHL, NUDT18, NUP214, NUP85, OPRL1, OR10H2, OR1E1, OR7A17, ORC5, OSBPL7, OTOF, OVOL2, OXSR1, PANK4, PARP2, PCDHGA11, PCMT1, PGRMC1, PIDD1, PIGH, PLA2G15, PLK4,
POLA2, POLE, POLR2A, POLR3K, POP4, PPP1R37, PPP2R1B, PPP2R2D, PRDM16, PRIM1, PRKAG2, PSPN, PTPN21, PTTG3P, RABGGTA, RER1, RHO, RMC1, RNF141, RNF40, ROS1, RPA1, RPL21, RPL23A, RPL27,
RPL3, RPL32, RPL37, RPL41, RPL7A, RPL9, RPLP0, RPLP1, RPN1, RPS10, RPS12, RPS15A, RPS18, RPS24, RPS29, RPS6, RPSA, RRP8, S100A13, S100A4, S1PR2, SAP30L, SDHB, SHMT1, SIVA1,
SLC12A4, SLC22A13, SLC27A3, SLC35C1, SLC66A3, SLC68A1, SMC4, SMIM14, SMNDC1, SPINT3, SPR, SPRED2, SRRT, SUGP1, SUN1, TATDN2, TBL2, TBX10, TDRD1, TIMELESS, TIMM10, TLL2, TLX2, TM9SF3, TMEM109,
TMEM222, TOP3A, TP53AIP1, TRAIP, TROAP, TRPM8, TUBGCP2, TXNRD2, ULBP2, UMPS, URGCP, USP22, USP33, WDR62, WRAP73, XPC, XYLB, ZBTB17, ZBTB48, ZDHHC3, ZIC4, ZNF282, ZNF576, ZNF767P, ZZEF1

Gene list: CSNK1A1 knockdown 96h HT29
